Organism: Homo sapiens
Source: Enrichr library LINCS L1000 Chem Pert
Set type: genes differentially expressed after treatment with a drug or compound
Resource: https://clue.io/

Up-regulated or higher (64):
- IGF1R (insulin like growth factor 1 receptor)
- TAPBPL (TAP binding protein like)
- ARHGAP28 (Rho GTPase activating protein 28)
- ARL2BP (ARF like GTPase 2 binding protein)
- ACBD3 (acyl-CoA binding domain containing 3)
- NR4A2 (nuclear receptor subfamily 4 group A member 2)
- ASAP2 (ArfGAP with SH3 domain, ankyrin repeat and PH domain 2)
- IER3IP1 (immediate early response 3 interacting protein 1)
- BNIP3 (BCL2 interacting protein 3)
- MLN (motilin)
- NSUN6 (NOP2/Sun RNA methyltransferase 6)
- IFT74 (intraflagellar transport 74)
- KDM4A (lysine demethylase 4A)
- SYTL2 (synaptotagmin like 2)
- NTRK2 (neurotrophic receptor tyrosine kinase 2)
- BEX4 (brain expressed X-linked 4)
- ANK1 (ankyrin 1)
- RPA1 (replication protein A1)
- NR4A3 (nuclear receptor subfamily 4 group A member 3)
- FGF14 (fibroblast growth factor 14)
- SIGLEC8 (sialic acid binding Ig like lectin 8)
- CMAS (cytidine monophosphate N-acetylneuraminic acid synthetase)
- BDH2 (3-hydroxybutyrate dehydrogenase 2)
- CD44 (CD44 molecule (IN blood group))
- CBLB (Cbl proto-oncogene B)
- CXCR5 (C-X-C motif chemokine receptor 5)
- IGFALS (insulin like growth factor binding protein acid labile subunit)
- NR3C1 (nuclear receptor subfamily 3 group C member 1)
- PSMB5 (proteasome 20S subunit beta 5)
- NUDT21 (nudix hydrolase 21)
- NPEPL1 (aminopeptidase like 1)
- SLC27A3 (solute carrier family 27 member 3)
- CASP1 (caspase 1)
- IDS (iduronate 2-sulfatase)
- ID4 (inhibitor of DNA binding 4)
- CCNE2 (cyclin E2)
- AFF1 (ALF transcription elongation factor 1)
- HMOX1 (heme oxygenase 1)
- NOTCH1 (notch receptor 1)
- REEP4 (receptor accessory protein 4)
- PRR14 (proline rich 14)
- HUNK (hormonally up-regulated Neu-associated kinase)
- ENPP1 (ectonucleotide pyrophosphatase/phosphodiesterase 1)
- SHTN1 (shootin 1)
- BIN1 (bridging integrator 1)
- KLHL9 (kelch like family member 9)
- HUS1 (HUS1 checkpoint clamp component)
- PTMA (prothymosin alpha)
- DICER1 (dicer 1, ribonuclease III)
- HNRNPH3 (heterogeneous nuclear ribonucleoprotein H3)
- MCTP1 (multiple C2 and transmembrane domain containing 1)
- ITSN1 (intersectin 1)
- IGF2R (insulin like growth factor 2 receptor)
- ARID4B (AT-rich interaction domain 4B)
- TM2D3 (TM2 domain containing 3)
- COPS7B (COP9 signalosome subunit 7B)
- PKLR (pyruvate kinase L/R)
- ATF1 (activating transcription factor 1)
- BMP2 (bone morphogenetic protein 2)
- IL12A (interleukin 12A)
- DCAF11 (DDB1 and CUL4 associated factor 11)
- TCFL5 (transcription factor like 5)
- TRAM2 (translocation associated membrane protein 2)
- RREB1 (ras responsive element binding protein 1)

Down-regulated or lower (51):
CASP10, ADGRB1, FAM193A, CXCR1, EHD3, ELP4, ATXN7L1, KIF2C, AMZ2, ZNF816, UTP25, NR2C2, CIB2, BEND5, FRS2, NUP93, ZNHIT2, EIF1AX, ATF7IP, ZNF862, CDK13, DEPDC5, HESX1, C11orf71, ZNF783,
GPATCH8, IGHM, ZNF287, BCLAF1, TIPARP, CD58, CDK7, BLOC1S1, ARL3, FUBP1, MAPKAPK5, BAHD1, CLASP2, DHRS9, ATP2A3, ZNHIT6, NXT1, PRCP, FMO2, DCAF16, ZNF79, EHD2, ARHGAP25, NIPSNAP1, CREM,
ZNF814

Gene list: CPC011 A549 6H-calcipotriol-10.0
